Organism: Homo sapiens
Source: Harmonizome dataset LINCS L1000 CMAP Signatures of Differentially Expressed Genes for Small Molecules
Set type: small molecule perturbation
Association: gene-small molecule associations by differential expression of gene following small molecule perturbation
Measurement: gene expression by L1000 assay

Increased expression (21):
- 1060P11.3
- ADAMDEC1 (ADAM like decysin 1)
- ARG2 (arginase 2)
- ARNT2 (aryl hydrocarbon receptor nuclear translocator 2)
- CD40 (CD40 molecule)
- CHI3L1 (chitinase 3 like 1)
- CYP1B1 (cytochrome P450 family 1 subfamily B member 1)
- EPAS1 (endothelial PAS domain protein 1)
- FGFR2 (fibroblast growth factor receptor 2)
- GREM1 (gremlin 1, DAN family BMP antagonist)
- JCHAIN (joining chain of multimeric IgA and IgM)
- MAPT (microtubule associated protein tau)
- MEST (mesoderm specific transcript)
- MME (membrane metalloendopeptidase)
- MMP12 (matrix metallopeptidase 12)
- NT5E (5'-nucleotidase ecto)
- RPS4Y1 (ribosomal protein S4 Y-linked 1)
- RTN1 (reticulon 1)
- SLC2A3 (solute carrier family 2 member 3)
- SLC5A3 (solute carrier family 5 member 3)
- TFAP2A (transcription factor AP-2 alpha)

Decreased expression (12):
- ALDH1A3 (aldehyde dehydrogenase 1 family member A3)
- BST2 (bone marrow stromal cell antigen 2)
- CDH11 (cadherin 11)
- CNPY3 (canopy FGF signaling regulator 3)
- HERC5 (HECT and RLD domain containing E3 ubiquitin protein ligase 5)
- IGF1R (insulin like growth factor 1 receptor)
- IKZF1 (IKAROS family zinc finger 1)
- NR1D2 (nuclear receptor subfamily 1 group D member 2)
- OAS1 (2'-5'-oligoadenylate synthetase 1)
- RPL37A (ribosomal protein L37a)
- XAF1 (XIAP associated factor 1)
- ZDHHC6 (zDHHC palmitoyltransferase 6)

Gene set: BRD-K57309821_-666_A375_6.0_h_10.0_um
